Organism: Rattus norvegicus
Source: Enrichr library DrugMatrix
Set type: genes differentially expressed in rat or human cells and tissues after a compound
Resource: https://ntp.niehs.nih.gov/drugmatrix/

Up-regulated or higher (310):
Tob2, Rmc1, Sub1, Ran, Cisd1, Uqcrh, Cdkn1a, Comt, Pfdn1, Hebp1, Bckdhb, Apoa1, Mfsd2a, Tmem256, Grpel1, Serpina3c, Cd1d1, Rps6, Dis3l2, Cox7b, Uox, Pah, UGT1A6, Gda, Kmt2b,
Itpa, Aif1, Dnajc15, Kynu, Hp, Ndufa5, Rps20, Adra2b, Zfp354a, Tsc22d3, Sec23b, Rcl1, C1galt1c1, Sar1b, Cyb5a, Ibsp, Insig2, Prdx4, Dhrs7, Selenow, Dcxr, Rida, Itih4, H1f0, Mrpl42,
Yipf5, Pacc1, Eif2s1, Hacl1, Ubac2, Mtch2, Plpp3, Psma5, Rpl18, Acaa2, Asb6, Ube2b, Pbld1, Map2k5, Copb2, Mrpl15, Atp5po, Gstt3, Gckr, Washc3, Naxe, Psmd6, Slc7a9, Ca5a, Apoa2,
Mrpl16, Marchf6, Apoa5, Pabir1, Phlda3, Irf7, Gtf2h5, Gls2, Cyp3a18, Ndufb5, Ldha, Rps19, Nedd8, Hddc2, Aadac, Rarres2, Mrpl18, Atp1b1, Pon1, C4bpb, Hspe1, Mta2, Alb, Dph3, Gchfr,
Depp1, Fam162a, Cdc50a, Manf, Mtarc1, Inmt, Tmem192, Sod1, Dnajb9, Kdelr1, Baat, Hprt1, Mrpl27, C9, Tmed7, Ppa1, Nme2, Creld2, Pmpca, Psmd4, Sec11a, Mrps35, Esd, Snip1, Arf4,
Cinp, Krt15, Cdh13, Sec11c, Rdh11, Isca2, Patj, SULT1C1, Dram2, Txn1, Pfdn5, Dguok, Pop5, Acsl4, Egfr, Rps10, Fkbp11, Higd2a, Pnrc1, Ndfip1, Mamdc2, Mpnd, Mmp14, Tmed9, Avpr1a,
Rps8, Arl1, Msmo1, Chmp5, Pmvk, Nptxr, Kmo, Mrps7, Babam2, Hsbp1, Phpt1, Mrps24, Gpat4, Ndufb11, Vkorc1, Furin, Slc44a4, Pigr, Plau, Hspa5, Tbce, Churc1, Adtrp, Ttc1, Eef1b2,
Cyp51, Tmem126a, Rras2, Sds, Selenop, Cyp3a23-3a1, Ca3, C18h18orf32, Cops9, C1h11orf58, Tmem14c, Rps11, Sult1b1, Pdcd6ip, Apcs, Ccdc174, Sc5d, Cand1, Nsa2, Unc50, Zswim8, Spcs3, Ctsl, Snrnp25, Mvd,
Hacd2, Npc2, Ccng1, Stac3, Tsc22d1, Otub1, Clpx, Otc, Bud31, Vps25, Cyp2c11, Papss2, Pxmp2, Nr1h3, Scp2, Atp5mf, Mrpl53, Crem, Mrpl41, HSD3B, Sult1e1, Sult2a1, Mterf4, Upb1, Sdf2l1,
Polg2, Mrpl11, Hp1bp3, Bambi, Ubl4a, Apoe, Atp5pb, Lamtor2, Pgam1, Gsta3, Cib1, Traf3ip3, LOC364802, Uxt, Ccs, Nrep, Cyp3a9, Sult1a1, Gsta2, Nek1, Rbis, Chfr, Atp5mc3, Hibadh, Luc7l2,
Psmd9, Cyp2c6, Tsku, Gmpr2, Psma4, Dpys, Fcna, Mbl1, Mpc1, Ldhal1, Timm10, Utp20, Trpm7, Psma2, Aox1, LOC100910973, Psma6, Msrb1, G6pc1, Pnp, Bmal1, Rbbp7, Mgmt, C5h1orf50, Rnls,
Tubb4b, Cyp2a2, Prdx2, Bola1, Rpl6, Btf3, Nufip1, Nr1h4, Ehhadh, Hao2, Gabarap, Havcr1, Csde1, Idi1, Txndc12, Mgst1, Fabp7, Ebpl, Ndufb8, Tyrobp, Timm13, Cd302, Tat, Mrps16, Tbca,
Akr1c14, Tspan9, Perp, Snrpel1, Vps29, Mrpl32, RGD1561181, RGD1564906, Pck1, Rnaset2

Down-regulated or lower (290):
Abcb6, Abcc6, Abhd14b, Acaa1b, Acads, Acat1, Acly, Acox1, Acp3, Acsl1, Acta2, Adh1c, Adh4, Adipor2, Adora3, Afg3l2, Agt, Ak3, Akap4, Akr1a1, Akr1d1, Aldh3a2, Amacr, Anapc11, Anapc5,
Ang, Ankrd46, Anp32a, Ap2m1, Apoc1, Arg1, Arhgef19, Atp5f1d, Atp5mc2, Atp6v1c1, Azgp1, Banf1, Bnip3l, Bri3, Bsg, C13h1orf115, C1qa, C1qb, C1qbp, C2, C3, C4bpa, C5l1, Canx, Capn15,
Cavin3, Cd74, Cdh1, Cdo1, Cdv3l1, Cebpa, Ces1c, Cfi, Chpt1, Cisd3, Clec4f, Clu, Cnn3, Coa5, Cp, Cpb2, Cpeb4, Crot, Csad, Ctdsp1, Cth, Ctsc, Cxcl12, Cycs, Cyp1a2,
Cyp2e1, Cyp4f6, Cyp8b1, Dapk1, Decr1, Dgat2, Dio1, Dnajc3, Dnpep, Dusp2, Ece1, Ei24, Eif4ebp1, Eif5, Emc10, Emc6, Enpp2, Ephx1, Ephx2, Erlin1, Etfb, F10, Faap24, Fabp1, Fads1,
Fahd2a, Fam120a, Fbxw5, Fetub, Fgb, Fmo1, Fmo5, Foxa3, Fth1, Fzd5, G0s2, Gadd45a, Gamt, Gars1, Gbe1, Gc, Gch1, Gck, Gclm, Gdf15, Gdi2, Ghdc, Gjb1, Glod5, Gne,
Grhpr, Gsr, Haao, Hadhb, Hhex, Hmga2, Hmgn1, Hpn, Hrg, Hsd17b10, Hsd17b2, Hsd17b6, Ier2, Inhbe, Itih3, Jade1, Junb, Katnbl1, Kti12, Lamp2, Laptm4b, Lcat, LOC100125365, LOC120102456, Lrp1,
Mdh2, Mgat4b, Mif, Mrfap1, Mrpl28, Mrps33, Mst1, Mtarc2, Mtus1, Ndel1, Ndufv2, Net1, Ninj1, Nipsnap3a, Nit1, Nit2, Nlgn2, Nop53, Nrbp2, Nsdhl, Numb, Nupr1, Olig1, Orm1, Os9,
Osgin1, P4hb, Papss1, Pdia3, Pdk2, Pecr, Peli1, Pemt, Pgap6, Phb2, Plbd1, Plbd2, Pld2, Plg, Pnpla2, Popdc2, Ppp4r3a, Prdx1, Prkd3, Prph, Psma1, Psmb3, Psmb9, Psmd2, Psme1,
Pts, Pttg1ip, Pyroxd2, Rai14, Rbp1, Reep6, Rexo2, RGD1565157, Rmnd5a, Rnase4, Rnasek, Rnf10, Rpl10, Rpl23, Rpl35a, Rpl39, Rps15, Rrp7a, Sars1, Scarb1, Sdc2, Sdf4, Sdhb, Selenof, Sephs2,
Serpina10, Serpina3m, Serpina3n, Serpind1, Serping1, Serpini2, Sert1, Shfl, Shmt2, Sigmar1, Slc10a1, Slc19a2, Slc22a18, Slc25a10, Slc25a25, Slc25a3, Slc25a30, Slc27a2, Slc31a1, Slc66a2, Slpi, Smad5, Smim14, Smpd1, Snx3,
Snx5, Sorbs1, Sparc, Spp2, Srsf5, Stard10, Stbd1, Stradb, Sumo3, Sypl1, Tacr1, Tagln2, Tgm2, Timm23, Tm4sf4, Tmbim6, Tmed2, Tmem150a, Tmem176a, Tmem205, Tmt1a, Tnf, Tpsb2, Tpt1, Trnt1,
Tspan12, Tspan31, Tst, Txnip, Ube2g1, Ugdh, Ugp2, Uqcrc2, Usp3, Vegfa, Vps51, Vtn, Yars1, Zfp36, Zfp36l1

Gene set: Etoposide-100 mg/kg in Corn Oil-Rat-Liver-0.25d
